Organism: Homo sapiens
Source: Enrichr library LINCS L1000 Chem Pert
Set type: genes differentially expressed after treatment with a drug or compound
Resource: https://clue.io/

Up-regulated or higher (31):
ABI2, ARPP19, BNIP3, C10orf95, C14orf93, CALM1, CAMK2B, CCDC144A, CCL18, CRNN, CTTN, DICER1, ELAVL4, GAPDH, GDPD5, KAT7, KHDRBS3, LCOR, NFIB, NFKBIB, NUBP2, PLP1, PLS1, PODXL, PRY,
RASA1, RITA1, SOD2, SPINK2, TM9SF3, WASHC3

Down-regulated or lower (19):
- ABHD6 (abhydrolase domain containing 6, acylglycerol lipase)
- BECN1 (beclin 1)
- BTF3P11 (basic transcription factor 3 pseudogene 11)
- CD84 (CD84 molecule)
- DCAF11 (DDB1 and CUL4 associated factor 11)
- DOCK6 (dedicator of cytokinesis 6)
- FASTKD2 (FASTK mitochondrial RNA regulator 2)
- GFAP (glial fibrillary acidic protein)
- HMBS (hydroxymethylbilane synthase)
- IDH1 (isocitrate dehydrogenase (NADP(+)) 1)
- IDH3A (isocitrate dehydrogenase (NAD(+)) 3 catalytic subunit alpha)
- KIAA0509
- NUP133 (nucleoporin 133)
- RBCK1 (RANBP2-type and C3HC4-type zinc finger containing 1)
- RSU1 (Ras suppressor protein 1)
- SKP1 (S-phase kinase associated protein 1)
- TRIB1 (tribbles pseudokinase 1)
- UBE3C (ubiquitin protein ligase E3C)
- WDR83OS (WD repeat domain 83 opposite strand)

Gene set: CPC008 VCAP 6H-ncgc00181799-01-10.0
